Organism: Homo sapiens
Source: Enrichr library Sciplex Drug Perturbation Signatures 2025
Set type: genes differentially expressed after treatment with a drug or compound
Resource: https://jaspar.elixir.no/

Up-regulated or higher (500):
FAU FAF1 TOM1L1 KLHDC10 SULF2 RETREG1 MBOAT7 EMCN NXNL2 PLBD2 RPL11 NAALADL2 CCDC9 STOX2 FNBP4 UBE2G2 RPS12 ABAT RPS15A ANP32A ITPK1 RPL36 APOD PRDX1 SNRPD3
RPLP2 PTBP2 ATP13A3 RPL15 IER2 PSEN1 FOSL1 RPS5 MRNIP SMIM14 FBXO28 RSL24D1 RAP1GDS1 ACVR1B TNRC18 CAMKMT BTBD7 RPL37 RPL13A USP32 LLGL2 KRT19 ETF1 CSTPP1 TMEM65
EMC3 CCDC83 DCLK1 CTSD PIP5K1A PPP1R12A GTF2H3 FUT8 EEIG1 CPSF7 COX19 AVL9 TPD52L1 GPD2 RPL35 DAND5 RPL18A CD63 SLC38A6 EEF1A2 CDPF1 ESR1 RPL14 MUC5B NUFIP2
FBXL20 YWHAQ ZNF710 SEMA3B GPRC5A RPL36A MNAT1 PPIF ABL2 ASXL2 PRPF8 ATOSA NSD3 LGALS3 RPL28 ADISSP LATS2 ACTR10 SMYD3 MAST4 PAIP2 RARA DSTN GSPT1 LRCH3
DCAF7 QTGAL MRPL13 SHANK2 NUP62 ABCC3 ZNF609 FAM168B STX6 COMMD1 RPL29 HPCAL1 SEPTIN9 NCAM2 ZSWIM6 MB21D2 HSPA9 SAR1B MROH1 RAMP1 DHX29 ATP2A2 RALGAPA2 DHX9 SMARCAD1
MLPH SERINC5 RAB10 TOB1 RPLP0 PHLDA3 MYO1E IDH1 MTREX WDR59 GMDS PSMB5 SYNGAP1 STAMBP PKNOX1 TANC1 COX7C EVL PREX1 GALNS PRKRIP1 AKR1C2 CSNK1A1 ROBO1 MDM2
PTBP1 CORO1B ST6GALNAC2 MIDEAS ACIN1 KLF3 SPRED2 ARF4 GALNT15 RPS29 RPS21 ELOVL2 HIPK2 CPEB3 SEC31A MPRIP APTX MZT2A LARGE1 NAA15 HIF1A BASP1 CST3 GINM1 PTPRG
ADNP RAD9A STARD10 SH3D19 TXNDC11 RCC1 RPL6 CXXC5 XPC UGDH APPBP2 INTS6 ZMYM4 CACNA1D SLTM ARSD MTFR1 RALGAPA1 EPB41L1 EIF2AK3 NBEAL1 TET3 LRRFIP1 STX8 ZNF207
REV3L PDPR SYT1 RPL35A HERC4 RAB22A PIGU SLC27A4 RPS17 RDX APRT TSPAN15 HM13 DNAJB6 ACER2 RPS16 SPATA2L MSH3 CEMIP2 NFAT5 MYL6 LARP1B NCKAP1 URM1 UBE2I
TAF1 RAB1A MAPK10 KDM5B CENPB NELFCD AGAP1 RPL37A SLC11A2 THSD4 LRMDA EIF2AK1 CUEDC1 SH3BP5 POLH CHPF SDK1 CTNND2 PAK4 MICU1 LMNB2 COX6C GIPC1 KRT8 YME1L1
ZNF146 RRM2B SPG11 DLG1 PLEKHA6 DOCK9 MAPK6 RPL3 PLIN3 RAD51C ZNF516 FBXW11 RAB40C CHKA WWP2 COX7A2 RETREG3 GULP1 EGR3 TMEM164 PATJ NACA DENND1A STARD13 BRD10
CCNK RACK1 SMG1 KRABD5 LAMA5 CALR RPS10 VGLL4 RBM47 EEF2 GAPDH RPLP1 ARFGEF1 SLC25A5 TRNAU1AP CEP120 CCDC125 ACTN4 GTF2F2 ARIH1 ISG20L2 BICD1 SMAD3 ERN1 MED13L
H1-10 PCNX4 DENND4A TNFRSF10B BABAM2 CLDN4 RIC1 OLA1 TIMP3 FNDC3A FBXO22 RPS3 PPP2R5E B4GALT1 ECE1 GALNT10 LMX1B SUSD6 SLC52A2 RPL30 ATG7 CUL4A TPI1 RFX3 TMEM120B
ENPEP FLYWCH1 SGCG CMTM8 AFF4 NCOA3 POLR1D ATXN1 NOS1AP SH3GLB2 PPM1D DDX3X PIGN DSCAM EPN2 SPIDR PPP1R13B MAN1A2 SFXN2 YWHAZ KIAA1217 TYK2 MAU2 SLC37A1 FAM193A
CERS6 RPL8 PPP4R3A BCL2 SDC4 NRCAM MAP4 FAM120AOS SLC9A7 FMN1 SESN2 HID1 PER2 MYO10 ARID4B TBC1D22A LONRF2 COX5A COPA BMP7 MBD5 BMPR1B PSMD11 ZFC3H1 SRGAP1
SAP30BP MYO16 CUX1 ABHD18 HELZ RAB7A FBXL5 EEF1D RPS2 FXYD3 TRAPPC9 ZNF83 AHCYL1 ADAMTS19 SULT2B1 ABCC1 CAPN8 MORF4L2 SPAG9 CENPP UBR5 RPL31 GSE1 ADCY1 ZDHHC17
KYNU FYCO1 TKT TPM4 MTG2 MARK4 RPS19 EP300 UBL4A RBM3 WDFY3 METTL15 OXSR1 FHIT ESRRA UBE2D2 RPL18 CMBL DCAF5 OTUD7B NFX1 ANKRD23 CYTH1 RCOR1 LTBP1
ENOX2 TBC1D9 BTBD9 WWP1 RPL38 RPL7A SYTL2 SKP1 TWSG1 SLC38A12 PRKAR1B SLC6A4 RPL12 DCAF10 ATP8B1 GABPB2 SLC9A8 PLCG1 IQCN IPO9 ARHGAP10 SUCO RGS6 PDLIM5 DTNB
MTSS1 TLK1 TMED10 C1QBP MSRA PKM ZHX2 ASTN2 NEDD4L ATXN7L1 WDR37 NAV2 RPS11 SPDEF DDB2 CTBP2 NEK7 BAG6 MDN1 MPG LOC112694756 PTEN KANSL1 CHMP4B EIF5AL1
NDUFB4 GTF2I XRN1 CREBBP BAZ2B RPS6KA3 VPS13B MANBA GALNT6 EGR1 SHISA9 PTPRE TNRC6C TANC2 MAPK8IP3 PRPF38B RPS18 ATP1B1 RPS27 TUBA1C PALLD TAGLN2 SYNCRIP BCL2L1 RPL39

Down-regulated or lower (497):
AGPAT3, AREG, APLP2, TTF2, RPS14, TAF7, MICAL3, SNRPA1, KDELR2, RASSF8, MAPK8, WNK1, DYNC2I2, EIF2AK2, STK24, ADIPOR2, PPM1G, NUP98, BST2, IGFBP5, RAB6A, PLXNA3, ATP9A, CD46, ZFP36L2,
PDCD11, PDS5B, CMIP, TRPM7, AOPEP, GCN1, PMEPA1, MYBL1, IQGAP1, ATG14, SLC19A1, SLC44A1, PTK2, CHD1, RHOBTB3, UBE4A, ROCK2, SLC38A2, AUTS2, PKN2, MBTPS1, FCHSD2, HS6ST3, SLC35E1, N4BP2L2,
CSPP1, LAPTM4A, CBL, CPA6, KTN1, PARP14, NUP210L, MYO6, ENTREP1, ATAD2, TET2, TBL1XR1, ZNFX1, ATF5, NRIP1, TAF3, CDC27, RDH11, TMEM245, DHTKD1, DCTN4, PLK2, HS3ST3A1, ZMYND8, LMBR1,
ELK4, PBX1, MAP3K20, PRP4K, CKAP5, CACNA1C, BPTF, HDGF, TRIP11, ABHD2, ADAR, NEBL, EIF5B, UGCG, MSH2, SS18L1, MYO1B, SPG7, TRPS1, EMP2, UBR4, CENPE, STRN3, CALCR, AKT1,
AGO2, HIVEP3, RUVBL1, SMC4, ITGB6, JARID2, GPR137C, MAVS, PLEKHA5, GAPVD1, ACACA, AKAP1, DCDC2, EPRS1, ARHGAP5, PITPNB, RNF13, ZC3H13, GPC6, ITPR2, PDIA6, NUMA1, PFN1, G3BP1, UVRAG,
PKP4, DDX6, FDPS, HSP90B1, SCD, CDK13, CLIP1, HMCN1, AKAP13, PARG, PRPF40A, NHLRC2, BRD2, KRCC1, SIPA1L1, DIDO1, UBXN4, KPNA1, NSD2, SLC38A1, LRP1B, ZC3HAV1, SBNO1, RAD51B, WWC3,
PPP2R5C, GOLGA4, GATA3, LRIF1, ORAI2, LRBA, SLC16A6, APBB2, CACNG4, ERBB3, PARD3B, H2AC6, MKLN1, ARID5B, PLOD3, GPATCH8, DHRS7B, MCM7, KIF14, MACROD2, URI1, CTCF, TOP2A, HOMER2, H4C3,
TTC3, ELOVL6, FBP1, ALCAM, ZNF148, SLC39A6, PIEZO1, SPTBN1, HSP90AB1, PAN3, ARHGAP26, PABPC1, DAAM1, PIK3R1, UBC, NOTCH3, NDUFS1, PBRM1, JAK1, MYO5A, LCOR, SLF2, SRSF4, SLC75A1, MTHFD1L,
MYO5C, NCOA2, CYBA, RANBP17, GFRA1, ADGRV1, SMC3, GATAD2B, CHD6, TMPRSS4, TPR, H3-3B, IFNAR1, HACD2, PCNX1, RAB33B, ASAP1, SLC7A2, ERMP1, CABIN1, HNRNPU, UBN2, CHD4, MREG, SKA2,
MAP3K3, NUP155, SUPT16H, GTF3C4, MORF4L1, MMS22L, QKI, CLDN3, COA1, RBM6, TTLL10, SAPCD2, GOLGB1, USP33, PFDN4, DSPP, IFI27, PARD6B, CARNMT1, NOTCH2, PRKAG1, EDEM3, TOP6BL, ICMT, BRIP1,
SIK3, PCYOX1, GNA12, TUG1, PSME3IP1, TRIM28, CLTC, HDLBP, KPNB1, HIP1, TFF1, DEK, PLEKHA7, TP53, TMPO, NUP107, BCAS1, IL17RA, BRCA2, LDLR, WDHD1, DNAAF9, SNX4, TBC1D1, COPB1,
GNAQ, LRP10, IFI6, LDLRAD3, MACO1, ISG15, HOOK2, GTF3C1, TMEM43, TAF15, DYNC1H1, ABCC5, VPS13D, RAPGEFL1, UBTD2, ZNF652, SCAMP2, SLC44A2, PTPRF, RBM26, GNAS, NEO1, MKI67, SRMS, MTR,
BIRC6, BBX, PUM1, DTNA, CELSR2, DLGAP3, FOXP1, IGF1R, RCAN2, ITPRID2, ANKLE2, RGS17, RPTOR, TMCC1, SELENOS, BRD4, TMBIM6, KMT2A, PPP1R12B, GATAD2A, SLC24A3, EXT1, CLPTM1, ANK3, ANP32B,
POTEF, ANXA11, IMMP2L, RFWD3, SMG7, TLK2, CANX, PHIP, RNF213, UTP20, KDM2A, KLHL5, INPP4B, RSF1, NRG3, NRF1, USP34, PRRC2B, GNA14, EEF2K, TACC1, ERH, UBR3, MYADM, VCP,
ANKFY1, PTBP3, VWA8, CHD8, DHDDS, DCAF6, TOP2B, PBX3, CLASP1, LRIG1, HLA-E, RPL27A, PITRM1, SMARCA4, TMEM64, TRIM56, ZNF217, ORC5, RALA, REEP3, SACK1B, CKAP2, TENM3, HCFC1, NUCKS1,
SYNE2, DLGAP5, RPN1, AKAP9, FANCI, SREBF1, CD81, ANO10, NUP214, GLG1, RMND5A, NECAB1, ANXA2, BCAS4, TASOR, ASPM, BRWD1, PACS1, TSR1, SMCHD1, VANGL1, IARS1, HMGN1, EIF4B, PAWR,
RTN3, GPR160, SPATA7, SLC1A5, KIF13A, RNF216, HECTD1, TUBA1B, ANKRD27, VMP1, TCF7L2, ARID1A, CAMK1D, GALNT11, TRAM1, THBS1, ATRX, EIF4G3, HSP90AA1, PRKDC, ERP44, RPS6KB1, PLXDC2, NHP2, FNBP1,
CAPZB, RERE, ARHGAP35, SETD5, SNX29, CDV3, MAP4K5, PRELID1, SLC6A14, HACD3, DST, SQLE, NMD3, ZNRF3, CENPF, AGR2, TASOR2, SASH1, GAN, PACS2, GRB2, S100A11, E2F3, CALM1, PHGDH,
LRSAM1, PXDN, ADAT1, CEP350, SEMA3C, SMURF1, NF1, FOXA1, ACTG1, IRX3, GFOD1, SND1, PRRC2C, DDX42, KIF1B, PIK3C2A, CAMSAP2, CALM2, BRCA1, PSMD12, TEAD1, FBXL18, PCNT, CADPS2, ZBTB4,
TJP1, TRIM27, MLEC, TESK2, SERINC3, SGMS1, SCUBE2, SHROOM3, AFG2A, DIAPH1, CSDE1, UBE3B, MALRD1, SETX, CCSER1, RBBP6, SMARCC2, WWOX, TMSB4X, RNGTT, RREB1, TNRC6A

Gene set: MCF7 AT9283 10NM 24H
